Organism: Rattus norvegicus
Source: Enrichr library DrugMatrix
Set type: genes differentially expressed in rat or human cells and tissues after a compound
Resource: https://ntp.niehs.nih.gov/drugmatrix/

Up-regulated or higher (274):
C13h1orf115, Tmem150a, Slc44a4, Eif4a1, Nupr1, Rpl32, Mag, Rab5if, Cfi, Rpl29, Serpina3m, Adh1c, Dnajc3, SULT1C1, Srsf5, Dpagt1, Gcgr, Kcnt1, Pcolce, C2, Serpina11, Tmem9b, Ccl6, Plec, Apoe,
Sert1, Psme1, Cp, Lrp1, Pts, Galnt2, Copb2, Fam111a, Atp5mf, Creld2, Plpp5, C1s, Hp, Prkar2a, Map2k5, Zeb1, Lbp, Glod5, Nit2, Smco4, Rbm8a, Rps17, Rack1, Lamtor2, Tnfrsf1a,
Rps10, Atp5mc2, Rps15, Arf4, C1qc, Nlgn2, Tmed2, Fkbp11, Myadm, Tyrobp, Acad8, Ninj1, Gne, Ndufb11, Wbp2, Mmp2, Npc2, Selenoh, Amacr, Psmb10, HIST1H4B, Cyp2a2, Nipsnap3a, Mrps12, P4hb,
Asgr1, Chst10, Gmppa, Uqcrc2, Gsap, Tram1, Hspa5, Aspg, Slc46a1, Cideb, Asgr2, Acaa1b, Tp53i13, Icam1, Csrp1, Jtb, C1qa, Cyp1b1, Degs1, Oxa1l, Slc22a18, Fth1, Gda, RGD1561181, Bri3,
Bsg, C4bpa, Abca8a, Tmed10, Ung, Isyna1, Mvk, Vtn, Plg, Eif2s2, Jagn1, Sec22b, Araf, Tmem248, Nherf1, Emc3, Tacr1, Smad5, Canx, Selenof, Mpst, Sec23b, Serp1, Prxl2b, Lurap1l,
Stap2, Idi1, S100a9, Sar1b, Cyp1a2, Yme1l1, Manf, A2m, Cd302, Eef1b2, Myh9, Oas1k, Rps20, Gys2, Tmem205, Cebpa, Yipf5, Nrbp2, Hmga2, Proc, Faap24, Asic4, Btbd10, Sdhb, C4bpb,
Grn, Rpsa, Ssr2, Pcyt1a, Hsd17b6, Rps19, Hsd17b2, Serpina10, Kdelr1, Slc19a2, Mrpl32, Amigo3, Sars1, Mtor, Lcn2, Scp2, Eci3, Cxxc5, Tmem176a, Cops9, Hao2, Pacsin3, Rcl1, Gdf15, Srd5a1,
Gabarap, F5, Prph, Sdf2l1, Auh, Cmpk1, Kdelr2, Orm1, Rpl23, Slc22a7, Klkb1, Hmox1, Stat2, Mbl1, Pcmtd2, Pnpla2, Abhd2, Herpud1, Cd63, Tnfrsf9, Fgb, Clu, Fmo5, Serping1, Stat3,
Sdc2, Micos10, Slc38a3, Smpd1, C3, Tspan12, Trir, Ndufa3, Acox1, Oaf, Pyroxd2, Tuba1b, Os9, Itih4, Tbca, C1qb, Plekhb1, Rps11, Sdf4, Sorbs1, Polr2i, Ibsp, Cxcl1, Cnpy3, Col18a1,
Serpina3n, Rpl39, Jak3, Slc25a10, Mtarc2, Ube2b, Rab11a, Dazap1, Rnd2, Cfl1, Ghdc, Banf1, Usp18, Tars1, Kcnk3, Msrb1, Mrps23, Tm4sf4, Pabir1, Inhbe, Msmo1, Popdc2, Atp5f1d, Pdia4, Ube2l6,
Tmed9, Arf5, Srm, Sec11c, Grpel1, Mpnd, Kmt2b, Igfbp3, Copz1, Smim14, Nme2, Rab17, Unc5a, Tmed7, Stard10, Capn15, Tmem256, F10, Havcr1, Gadd45a, Cldn3, Adora3, Shb, Cyp7a1

Down-regulated or lower (326):
Nsdhl, Gjb1, Acly, Mat1a, Prpsap2, Gpha2, Pmvk, Arhgef19, Puf60, Ethe1, Gstm1, Gsta3, Inpp5b, Pklr, Cxcl12, Fbp1, Rmnd5a, Acsl1, Decr1, Lgals8, Cd14, Bzw1, Cdh1, Dars1, Ugdh, Hacd2,
Shmt2, Fmo1, Ftcd, Cd1d1, Kynu, Kcna2, Adtrp, Serf2, Bkgd, Psmd2, Itih3, Nfe2l2, Hspe1, Rcbtb2, Psmc1, Dus1l, Nrep, Lhpp, Ndufv2, Psma4, Slc39a8, Ubl3, Cmtr1, Fetub, Ppa1,
Gckr, Ephx2, Cdo1, Fads1, Camk1, Slc6a13, Adss2, Cyp2c6, Crem, Psmc2, Acat1, Ndufb7, Pex13, Nit1, Atp5po, UGT1A6, Lipc, Pemt, Mrfap1, Spp2, Id3, Tmem14c, Asic3, Hadh, LOC302085,
Dhtkd1, Klc4, Apoa1, Comt, Slc22a1, Abcc2, Cops4, Katnbl1, Cd74, Rnase4, Urod, Eif2s1, Ahcy, Fbxo7, Ugt2b15, Ran, Ces1c, Pxmp2, Snw1, Enpp2, Pon1, Rpl10, Ephx1, Rarres2, Ang,
Timm23, Clpx, Hsd17b10, Acy1, Bckdhb, Pah, Gjd2, Rps6, Me1, Gnmt, Pon2, Acadm, Uox, Cyp2c22, Tcp1, Sub1, Ddhd1, Timm8a1, Hspb3, Kank1, Pdia5, Ankrd13c, Glyatl2, Fabp7, Papss2,
Selenop, Psmg1, Clk4, Dcxr, Dpp4, Insig2, Kmo, Ldhal1, Pgam1, Sod1, Cyp3a23-3a1, Gldc, Depp1, Cyp3a18, Tent2, Psmb3, Nedd8, Pck1, Mrpl10, Serpind1, Rdh7, Txn1, Fahd2a, Abcb6, Zfand6,
RGD1564906, Psma1, Cyb5a, G0s2, Lypla2, Cyp2f4, Pigr, Upb1, Macrod1, Gars1, Enpep, Pcca, S100b, C9, Mst1, HSD3B, St3gal6, Atp5f1a, Cyp2e1, Atp5f1c, Lage3, Ptgr1, Pacc1, Rbp1, Apoc1,
Mtus1, Cdc50a, Ndufb5, Dpys, Samm50, H1f0, Stac3, Rida, Akap1, Gclc, Slco1a1, Atp5mc1, Cyp4f6, Nr1h4, Aadac, Rbbp7, Gk, Sypl1, Steap3, Hrg, Aldh6a1, CES5, Cmbl, Avpr1a, Hprt1,
Hnrnpk, Serpina3c, Acox2, Aldh3a2, Insyn1, Alcam, Osgin1, Tmbim6, Eif5, Gusb, Gsta2, Cept1, Sult1a1, Txnip, Akr1a1, Lamp2, Ca3, Slco2b1, Gdi2, Adhfe1, Sparc, Mgst1, Fabp1, Haao, Atp5pb,
Pdia3, Pnrc1, Pgrmc1, Acadl, Tat, Ddc, Ptgis, Hacl1, Glul, Tubb4b, Cbs, Pgap6, Otc, Pgk1, Adipor2, Enpp3, Dgat2, Perp, Adi1, Abcb11, Cisd1, Rita1, Npm1, Apoa2, Ceacam9,
Cth, Pttg1ip, Fbxo9, As3mt, Rrp7a, Cdkn1a, Amfr, Ctsf, Alb, Psme4, Acsm2, Acaa2, Sult1e1, Bmal1, Rab29, Btf3, Dmgdh, G6pc1, Crot, Ubqln1, Tst, Acsl4, Selenbp1, Cd8b, Cyp2c11,
Alad, Chka, Prodh2, Aifm1, Dpyd, Akr1c14, Pebp1, Abtb2, Cavin3, Cyp17a1, Vdac2, Uqcrh, Psma5, Mgmt, Mpc1, Mif, Ldha, Ugp2, Gbe1, Znrf1, Pex5, Pkdcc, RT1-Da, Gstt3, Prlr,
Use1, Sult2a1, Pfkfb1, Zfp36l1, Ppp1r3c, Sc5d, Dhrs1, Spcs3, Akr7a3, Rpl6, Gamt, Slc10a1, LOC120101643, Gc, Sigmar1, Peli1, Echs1, Hal, Mrps35, Cdc42, Aox1, Fads2, Tsku, Fasn, Slc27a2

Gene set: 4-Octylphenol-450 mg/kg in Corn Oil-Rat-Liver-1d
